CPC008 A375 24H-vu0418939-2-10.0
Homo sapiens, Enrichr library LINCS L1000 Chem Pert

Set type: genes differentially expressed after treatment with a drug or compound
Resource: https://clue.io/

Up-regulated or higher (158):
CCL25, GP6, EHD2, C11orf71, CHMP6, PPCDC, TCERG1, ATG10, H2BC8, ITSN1, TXNRD2, MARK1, UBR5, UTP25, SIGLEC7, NR3C1, GUCY1B1, ELAC2, LEPR, EGR1, GRN, ING1, NR0B1, REG1CP, CDC45,
NR1H2, HNRNPAB, CMAS, AKR1B1, PPFIBP2, PLCE1, LDAH, FOXRED2, PRPF18, ANXA4, COPS7A, ADCYAP1, COLGALT2, PWP1, BZW1, COQ8B, GTF2H3, MOCS2, PAX4, APOC1, INF2, HNF4G, FSTL3, KCNJ12, COL4A3,
FAIM, ZWINT, VWA7, CDH6, LCN2, CEP57, CDC42EP1, CDC40, CRELD2, ATP2C1, KHDRBS3, IPPK, JPT2, IL16, ECH1, FOXC2, ASRGL1, JUN, BIRC2, CDKN2D, DICER1, ABCA4, ARHGAP22, RBPJ, CREBL2,
LDB1, AKT1, RAP1GAP, STIMATE, GAPDH, HFE, CACNA1G, ABR, NKAPD1, KAT7, PKP3, CBLL1, RGS9, PPIA, DDX31, ATP6V0E1, CPD, APOE, CEP170, WASHC3, BTF3P11, TSPAN6, HGF, NABP1, UBQLN2,
TLCD3A, ARHGAP19, JMJD7, LOC644450, HEMK1, AURKA, CCDC59, EDNRA, AKAP13, ABHD2, FBXL12, SYDE1, HOMER2, AASS, CD28, REEP5, CEP76, PRY, UBE2C, GNL3L, ARL4A, DGCR6L, HNRNPA3, CEP72, GPC4,
PLS1, CKB, SPAG7, B4GALT4, TMEM106C, GHR, NR0B2, CST6, APBA1, CCND1, CREM, COL1A1, RHOV, ATXN10, MPC2, DCUN1D4, ZXDB, CEP83, ANKMY1, KCNN1, DET1, PRCP, PTK2B, FBXO11, ALG12,
APC, ATXN2L, CCDC144A, IGFBP1, FLJ42627, APOO, CCDC25, CCR9

Down-regulated or lower (95):
GTF2A1, CTAG2, CACNA1I, GABRR2, CIC, CD86, NRXN2, DEGS1, CNTLN, ALPG, TAF6, NALF2, POU4F3, ATP9A, ARHGEF40, FUT6, FKBP4, AJAP1, CNOT6, OXCT1, PTPN1, AKIRIN2-AS1, HCN2, CHL1, DLD,
TFDP1, TOR1A, PEBP1, ZNF821, STAT5B, ATP6V1D, CACNA1A, ATP5MJ, CEP57, ZMYM2, DYRK1B, CLCA2, DLX4, CANX, GFI1B, TSPAN4, CASQ2, HACD3, NPAS2, ARHGDIB, H3-3B, CCL5, EGFR, HDGFL3, CDK10,
FCAR, BCLAF1, PLXNA1, DNPH1, EBP, TNFRSF4, GP2, ADGRB3, KCNJ5, RADX, DBN1, CDC14A, NPRL3, ELMO1, ECEL1, HPCAL4, GMIP, PPID, ZNF862, CCDC33, SOX11, AKR1A1, EHMT1, OXA1L, IGSF3,
C2CD2, CRB1, RPL23AP7, BMP1, H2BC8, RALB, PAFAH1B3, CASKIN2, CDH18, DAXX, AP1S1, ATP6V0C, LSR, CD84, HOXA6, NPRL2, TJP1, ASB1, TIMM17B, CDKL5
